Organism: Homo sapiens
Source: Harmonizome dataset Carcinogenome Chemical Perturbation Carcinogenicity Signatures
Set type: small molecule perturbation
Association: gene-small molecule perturbation associations by differential expression of gene following small molecule perturbation
Measurement: gene expression by L1000 assay

Increased expression (90):
MLLT11 P4HTM ZFP36 NUDT9 MAP7 INPP4B EDN1 CYCS CHMP6 PPARG E2F2 HSPA1A DCUN1D4 TAC4 ADGRE5 MAMLD1 PRAF2 RXYLT1 STIMATE OXCT1 GPER1 MSRA LPAR2 GAPDHS HMOX1
DIPK1A TIPARP LCN2 TERT GHR NPDC1 TICAM1 TUBA3C IKZF1 MSL1 CDK2AP1 RPS6KA1 EZH2 STXBP2 ZPBP NMU IGFBP3 COL4A1 KIFBP TCP11 CAPN1 ARL4C CD40 CDC45 RABGEF1
EVL NPY5R NT5M TIAM1 LSP1 RSU1 DNAJC15 CLBA1 GNAI1 MICALL1 SOCS4 ANKRD7 DENND2D SNX7 MMP2 SLC25A31 ENAH RPS26 DDX43 CDK5R1 NCK2 SYNGR3 DHX29 MIDEAS SHCBP1L
CHN1 CR2 TNFRSF21 FAM20B TEC FETUB MYLK ADAMTSL4 GSTZ1 LOXL1 DDX4 NNT COLQ MAST2 ZFY

Decreased expression (90):
ST6GALNAC2, GTPBP8, HERPUD1, ZNF586, IDH1, MAPK13, OXA1L, TRIB3, ZMIZ1, HYOU1, LDHD, PDZD2, CASP7, CCNB1, FASTKD5, TM9SF2, DERA, NCK1, LOC124907782, ADI1, SLC7A5, INPP1, ITGAE, ABCF3, TM9SF3,
YTHDF1, KIF14, NFKBIA, ITFG1, KDM3A, ISOC1, FGFR4, ZNF106, PRKCD, GID8, RPIA, ACAA1, TIMM9, MFAP1, RGS2, MVP, USP6NL, MRPS2, ZDHHC6, TAF11, ANKRD10, HSD17B10, SUPV3L1, XPO7, RBM22,
ARID5B, AKAP8, PSMA3, TFF3, SMG8, SUV39H1, TCEAL4, CERS6, ZW10, PPP2R5E, EIF3J, COMMD3, IKZF5, COG2, HAX1, DUSP6, TYK2, DNAJA2, EIF5, THUMPD2, IRF9, TLCD3A, ZNF761, RPN1, ZC2HC1A,
COPG1, SELENOT, CEMIP, PEX11B, NANS, PEG10, G3BP1, TNIP1, RTCA, TCTN1, CCDC59, UTP14A, TXNDC15, TRIB1, ANKZF1

Gene list: CRCGN010_HEPG2_24H:L13
iq 38.4 um perturbation at 24 h in HEPG2 (Carcinogenome)
